Organism: Homo sapiens
Source: Harmonizome dataset LINCS L1000 CMAP Signatures of Differentially Expressed Genes for Small Molecules
Set type: small molecule perturbation
Association: gene-small molecule associations by differential expression of gene following small molecule perturbation
Measurement: gene expression by L1000 assay

Increased expression (29):
- GFRA1 (GDNF family receptor alpha 1)
- ID4 (inhibitor of DNA binding 4)
- MPPED2 (metallophosphoesterase domain containing 2)
- GATA6 (GATA binding protein 6)
- LIMA1 (LIM domain and actin binding 1)
- LAMP5 (lysosome associated membrane protein 5)
- CNPY3 (canopy FGF signaling regulator 3)
- TRIB2 (tribbles pseudokinase 2)
- PLCB1 (phospholipase C beta 1)
- IRF9 (interferon regulatory factor 9)
- NID1 (nidogen 1)
- HLA-DMA (major histocompatibility complex, class II, DM alpha)
- CD36 (CD36 molecule (CD36 blood group))
- AUTS2 (activator of transcription and developmental regulator AUTS2)
- IFITM1 (interferon induced transmembrane protein 1)
- FRY (FRY microtubule binding protein)
- COLEC12 (collectin subfamily member 12)
- PENK (proenkephalin)
- CDKN2A (cyclin dependent kinase inhibitor 2A)
- TGFB1I1 (transforming growth factor beta 1 induced transcript 1)
- TLR4 (toll like receptor 4)
- HBB (hemoglobin subunit beta)
- MX1 (MX dynamin like GTPase 1)
- TNFSF10 (TNF superfamily member 10)
- RHOBTB3 (Rho related BTB domain containing 3)
- MX2 (MX dynamin like GTPase 2)
- KIT (KIT proto-oncogene, receptor tyrosine kinase)
- SCGB2A2 (secretoglobin family 2A member 2)
- FLOT1 (flotillin 1)

Decreased expression (61):
- 1060P11.3
- ACACB (acetyl-CoA carboxylase beta)
- ADI1 (acireductone dioxygenase 1)
- ANXA1 (annexin A1)
- BASP1 (brain abundant membrane attached signal protein 1)
- BIRC3 (baculoviral IAP repeat containing 3)
- CCL20 (C-C motif chemokine ligand 20)
- CCNA2 (cyclin A2)
- CCND2 (cyclin D2)
- CD24 (CD24 molecule)
- CHMP4A (charged multivesicular body protein 4A)
- CHPT1 (choline phosphotransferase 1)
- CLU (clusterin)
- COL1A2 (collagen type I alpha 2 chain)
- CP (ceruloplasmin)
- CSTA (cystatin A)
- CYCS (cytochrome c, somatic)
- DCN (decorin)
- DICER1 (dicer 1, ribonuclease III)
- DLD (dihydrolipoamide dehydrogenase)
- DNAJB1 (DnaJ heat shock protein family (Hsp40) member B1)
- EZH2 (enhancer of zeste 2 polycomb repressive complex 2 subunit)
- FABP5 (fatty acid binding protein 5)
- FABP7 (fatty acid binding protein 7)
- FADS1 (fatty acid desaturase 1)
- FXYD2 (FXYD domain containing ion transport regulator 2)
- FXYD3 (FXYD domain containing ion transport regulator 3)
- G3BP1 (G3BP stress granule assembly factor 1)
- HEY1 (hes related family bHLH transcription factor with YRPW motif 1)
- HMGCS1 (3-hydroxy-3-methylglutaryl-CoA synthase 1)
- ID1 (inhibitor of DNA binding 1)
- ID3 (inhibitor of DNA binding 3)
- KYNU (kynureninase)
- LYPLA1 (lysophospholipase 1)
- MRPS16 (mitochondrial ribosomal protein S16)
- MSMB (microseminoprotein beta)
- MTF2 (metal response element binding transcription factor 2)
- MYCBP (MYC binding protein)
- NEBL (nebulette)
- NFIB (nuclear factor I B)
- NPY1R (neuropeptide Y receptor Y1)
- NRIP1 (nuclear receptor interacting protein 1)
- PCDH9 (protocadherin 9)
- POLR2I (RNA polymerase II subunit I)
- POLR2K (RNA polymerase II, I and III subunit K)
- PSENEN (presenilin enhancer, gamma-secretase subunit)
- REEP5 (receptor accessory protein 5)
- RPS11 (ribosomal protein S11)
- RPS4Y1 (ribosomal protein S4 Y-linked 1)
- S100A13 (S100 calcium binding protein A13)
- S100P (S100 calcium binding protein P)
- SAT1 (spermidine/spermine N1-acetyltransferase 1)
- SFN (stratifin)
- SLPI (secretory leukocyte peptidase inhibitor)
- SQOR (sulfide quinone oxidoreductase)
- TFPI2 (tissue factor pathway inhibitor 2)
- UBE2K (ubiquitin conjugating enzyme E2 K)
- URI1 (URI1 prefoldin like chaperone)
- YWHAZ (tyrosine 3-monooxygenase/tryptophan 5-monooxygenase activation protein zeta)
- ZBTB20 (zinc finger and BTB domain containing 20)
- ZBTB38 (zinc finger and BTB domain containing 38)

Gene set: BRD-K24102129_-666_PHH_24.0_h_10.0_um
